# BRD-K74761218_-666_MCF7_24.0_h_10.0_um

Organism: Homo sapiens
Source: Harmonizome dataset LINCS L1000 CMAP Signatures of Differentially Expressed Genes for Small Molecules
Set type: small molecule perturbation
Association: gene-small molecule associations by differential expression of gene following small molecule perturbation
Measurement: gene expression by L1000 assay

Increased expression (209):
1060P11.3, AAMDC, ABCB6, ABHD3, ADD3, AIF1, AKR1B1, ALDH2, ALDOC, ALOX5, ANXA4, APLP1, AREG, ARHGEF18, ARHGEF4, ASPH, ATF3, ATP6V1D, BBLN, BTG3, C14orf132, C1QB, C3AR1, CA4, CALD1,
CAMK2N1, CAVIN1, CCL18, CCL5, CCL8, CCND2, CCND3, CCNE1, CD52, CDIPT, CDKN1C, CES2, CFD, CGA, CHCHD7, CKB, CLC, CLEC3B, CLEC7A, COL6A1, COL6A2, COMP, CPA3, CPE, CRISPLD2,
CTSL, CXCL13, CXCL14, CYB5R1, CYBRD1, DAAM2, DCN, DHRS2, DKK3, DLX2, DPYSL3, DSP, DUSP1, EDNRA, EDNRB, EPAS1, EPHX1, ETHE1, FAM8A1, FBXO9, FCGR3B, FEZ1, FGFR3, FHL1, FOXO4,
FTH1, FUCA1, FXYD6, G0S2, GABARAPL1, GABARAPL2, GADD45A, GATA6, GCG, GDI1, GLRX, GNG11, GPM6B, GPRC5B, GPX3, GREM1, GSN, GSTP1, GUK1, HBB, HLA-A, HLA-B, HLA-DQA1, HLX, HSBP1,
HSD17B6, HSP90B1, ID1, ID4, IFI27, IFI30, IFI6, IFITM1, IFT25, IGFBP3, IL32, INA, ISG15, ITM2A, ITM2C, JAG1, KCTD5, KIF1A, KRT17, LAPTM4B, LGMN, LIMCH1, LOC100507397, MAGEA3, MAGEA6,
MAP1LC3B, MARCHF2, MEA1, MFAP5, MICAL2, MICB, MIR22HG, MLF2, MOSPD1, MS4A4A, MSN, MT1E, MT1F, MT1M, MVP, NBL1, NCAM1, NDRG1, NR2F1, NUPR1, OLFM4, P2RY13, PCK1, PCSK1N, PDE2A,
PDGFRA, PDLIM7, PDXK, PERP, PLVAP, PMAIP1, PRAF2, PRSS21, PSPH, PTCH1, PTN, R3HDM4, RAD9A, RADX, RBP1, RBP4, RGS16, RHOB, S100P, SAT1, SDC3, SDC4, SELENOP, SERPINE2, SERPING1,
SERPINI1, SFN, SH3BGRL3, SLC6A8, SNAI2, SOWAHC, SOX9, SRI, SST, STAB1, SULT1A1, SULT1A2, TBX3, TGFA, THY1, TIGAR, TKTL1, TMEM158, TMEM45A, TMSB15A, TNS1, TSPAN4, TUBA4A, VAMP1, VIM,
VWA5A, WDR45, WFDC1, XIST, YIPF3, YPEL5, ZCCHC24, ZDHHC11, ZSWIM8

Decreased expression (194):
ADNP, ZMYND8, PCLAF, MED13, HSPD1, SLC39A6, GDI2, EVL, RREB1, NEDD9, HNRNPH1, GALNT7, BDH1, PSMC6, PRRC2C, SNRPE, SYPL1, LMNB1, SCAF8, CSTF1, CSE1L, NOTCH2, SMARCE1, ARFGEF1, TDP1,
MME, CUX1, TCERG1, TLE1, NRIP1, RCC1, TSC22D2, SPDEF, DLGAP5, NET1, TBL1XR1, FHL2, RAB14, NHERF1, CDH6, FASN, SLC7A1, SMARCA4, SRSF5, GATA3, RNF139, RAN, LRIG1, TASOR, CDC42,
MRPS30, HSPA8, WEE1, JADE2, FOXJ3, FOXO3, CA12, NPY1R, RANBP2, KANK1, MNAT1, TFF1, GABPB1, KRT13, MLPH, MTREX, MRPS35, MRPS7, C2CD5, SRSF7, IGF1R, SMARCC1, EFEMP1, ANXA2, ELF1,
SET, MSMB, LY6E, HNRNPDL, CNOT4, TUBB, FASTKD2, CDH2, KDM5D, CCNF, RMND1, DMAC2L, USP3, SRSF1, OGT, UGCG, PLK1, PLCB1, PDLIM5, ALDH3A1, IRX5, PDZK1, DCPH1, NOL11, ANP32A,
COIL, MAP3K4, FNDC3B, LOC100505650, PCNA, ITGA6, SETD5, CDK19, NUP85, BAZ1A, ACKR3, PAN2, CD58, NPEPPS, PARP2, TACSTD2, MAPK6, SUV39H1, MRPS28, MRPL42, VAPB, THBS1, EIF4B, NBN, ZMYM2,
H4C3, SMC4, IARS1, CRYBG1, SINHCAF, TAB2, SYNCRIP, KRT15, SOX4, HMGB2, DHX15, VEZF1, MYC, PRKDC, ASCC3, SFPQ, ZHX2, UCK2, B3GNT1, BARD1, CCND1, AK4, APEX1, CDC25A, SRPX2,
PRSS23, RBMX, TFF3, HNRNPC, KPNB1, CLTC, CNOT7, PUF60, LPP, CCNA2, TSKU, MLH1, BCLAF1, RPS4Y1, ECPAS, HOXC6, BAG3, ESR1, EPRS1, NUP37, XBP1, ELOVL6, PCCB, REV3L, SF3B3,
MBNL1, KPNA2, ZNF217, ARID4B, ELOVL2, UBR5, ABLIM1, DDX3Y, MRPL12, XPO1, ALCAM, ZBTB38, TFB2M, ANP32B, YWHAE, SDHC, PDSS2, BCL6, TMED10
